MAP2K4 KNOCKDOWN MOUSE GSE19091 SAMPLE 2044
Mus musculus, KEA3, kinase perturbations GEO library

Content: genes that change after a single kinase is perturbed (GEO study)

Genes (287):
Pcmtd2, Hdac1, Hpf1, Rnf38, Txn1, Mpzl2, Shtn1, Cox7a2l, Dnaja1, Prps1l3, Ezh2, Pcnp, Tsen34, Egr1, Arhgap11a, Tpra1, Atp5mf, Rps3a1, Cnn2, Prkg2, Naca, Tmem71, Snx5, Gm12481, Fam98b,
Cyba, Zranb2, Cdk5rap1, Gng10, AI661453, Naa20, Cldn6, Mdk, Smim15, Smagp, Gsn, Qars1, Ly6a, Pigp, Ipo5, Perp, Stmn1, Serf2, Actn4, Ppp1ca, Crip2, Nsfl1c, Atp5mk, Tmprss11e, Capn2,
Ndufv2, Tceal9, Phlda2, Tubb5, Eif3a, GM19558, Odc1, Idh3b, Txnip, Ezr, Rps21, Atp6v0e, Swi5, Myl6, Rpn1, Vcp, Tpd52l1, Rpl14, BC029722, B4galt1, Aprt, Rbpj, Pcolce, Ppp1cc, Prdx5,
Dync1i2, Uchl3, Rps27rt, Eif3j1, Phlda1, Ddr1, Mal, Cpne1, Hspa8, Ddah2, Rps16-ps2, Htra1, Rhob, Rnf128, Id2, Cotl1, Ret, Cd81, Pdia3, Gm2a, Ell3, Cldn7, Clu, Pdcd4, Jund,
Tmsb4x, Snx6, Gm10268, Plscr2, Mki67, Tex10, Immp1l, Pygb, Anxa1, Cst3, Mir682, Zfp217, Camk2n1, Calm2, Set, Ier3, Rab11fip5, Fkbp1a, Laptm4a, Ddb1, Pmp22, Dstn, Gm5526, Stard10, Rdh10,
Psma3, Gstm5, Prkci, Klhl9, H2az2, Msh6, Ly6c1, Ywhab, Tpm2, P4ha2, Prss22, Plcb3, 1110002E22Rik, Fnbp1l, Ppdpf, Tspan1, Ergic3, Tmc4, Dynll1, Gdf1, Cdc42ep3, Tjp2, Atoh8, Rplp2, Pigf,
Ube2r2, Tgm2, Gm4076, Mettl28, Rpl35, Erbb3, Asah1, Emg1, Cse1l, Snrpg, Gm14419, Rab2a, Pkp1, Mapre1, Tpm4, Procr, Cfdp1, Plau, Sec61b, Crip1, Impdh2, Cat, Hsp90b1, M6pr, Rps18-ps6,
Cbx3, Romo1, Arl2bp, Dag1, Rab10, Atp5f1e, Sf3b6, Uqcrh, Mapk13, Abcc4, Map1lc3a, Tmem87a, Cdh1, Rheb, Cldn3, Cdk8, Rps19, Neat1, Msln, Rpl14-ps1, Zbtb32, Srp14, Rpl22, Hsp90ab1, Lsm14b,
Vapa, Ywhah, Psma7, Sptan1, Sdc4, Sdcbp2, Adam9, Bag1, Rad51, Pxdc1, ADSS, Tmem230, Nckap1, Drap1, Tsc22d1, Gm6788, Ppbp, Lmo7, BC094435, Arl3, H3f5, Pls3, S100a14, Gm11847, Chmp5,
Ap3s1, Fkbp3, Rpl31, Esrp1, Sorcs2, Tmco1, Mlf2, Lpp, Ubxn2a, Ube2c, Hsd17b12, Padi4, Bsg, Slc25a24, Eif4a2, Bub1, Hspb1, Baz1a, Srsf6, Eif2s2, Eml3, Pcna, Srsf5, Klk8, Tecr,
Marcksl1, Nop10, Ctsd, Ilk, Pard6b, S100a11, Acadm, Ehd4, Psmd8, Gpsm3, Hmgn2-ps1, Epcam, Ciao1, Fbxo2, Capg, Spint1, Calr, Srp54a, Gstp1, Cadm1, Npnt, Fat1, Eif3m, Dusp1, Oser1,
Rab25, Wfdc2, Mia2, Tcp1, Cysrt1, Hnrnpa3, Cd9, GM20253, Ptprf, Adnp, Dynlrb1, Emp2
